cocaine 446220 human GSE54839 sample 2472
Homo sapiens, Enrichr library Drug Perturbations from GEO

Study: GSE54839
Set type: genes differentially expressed after treatment with a drug or compound
Resource: http://www.ncbi.nlm.nih.gov/geo/

Up-regulated or higher (306):
SNCA, RPS16, RPL27, RPS3A, GLDN, CNN3, SRSF2, HNRNPA2B1, GSTP1, FKTN, APOC1, RPL19, SCD, SSU72, ZNF14, MSN, FABP7, VAMP2, SERPINA3, SUMF2, HSPA1A, LOC613037, LDLR, RPL12, IFITM2,
RPL37A, SERPINE2, DNAJC8, MRPS6, SERPINH1, TOMM7, APOE, ABCA1, WFS1, CDC42EP4, EEF1A1, CNTN2, TPT1, HSPH1, ATP6V0E2, TMEM9B, HES4, PRR13, MFGE8, PHLDB1, LAPTM5, PDE4C, MORF4L1, MPPE1, SNORC,
EZR, CD44, NFKBIA, NCAN, PCBP2, AKR1D1, ACTB, HSPA1B, ALDH9A1, CERS6, PTBP1, AHCYL1, UQCRBP1, RPL24, IL18, MSRB2, RPS26P11, RPL4, PPA2, IGFBP5, CXXC5, CDAN1, DPYSL3, OCIAD1, REEP1,
PRRT2, CHCHD2, H2AC18, ALOX5AP, EIF4B, SQSTM1, HLA-DPA1, HSPA6, HLA-DRA, CD74, SRSF5, CADM1, CD14, RPS29, LLGL1, EHD1, RPS12, DDIT4, HSD17B4, RGMA, CD83, RPL13AP3, FARSB, TRIM2, ITM2C,
EIF3L, OLR1, ZFP36, FOS, ARL6IP1, RPS13, RBM22, PNPT1, RPL5, HSP90AB1, DAPP1, MARCKS, CSF1R, CCL2, RPS15A, RPL13AP20, SNX3, TMEM47, SEPTIN9, FAM171A1, SRSF6, PPP1R15A, PHGDH, IL17D, SPDYE8,
CTSB, MAT2A, MAP7, DNAJC15, DDX5, RPS25, BAG3, AIRE, DNAJB1, HSPA8, HSPD1, SAP18, HMGN1, RPS17, GLTP, PSMB1, SPON1, H3-3B, TMBIM4, RPS11, HSPB1, LILRB3, REEP5, ENO1, PARP1,
SEPTIN2, RTF2, SLC25A51, CNTNAP4, RPL18, ALPP, PLEKHH1, RNASET2, ATP6AP1, RBSN, CDKN1A, HLA-DMB, CFAP418, HAVCR2, STMN4, TMEM205, DPYSL2, APLNR, NPC2, RPLP1, JUND, TOMM20, CCND1, UIMC1, COX4I1,
THNSL2, TF, PARK7, CEBPB, TM4SF1, RPL23, ARHGDIB, BCYRN1, DNAJA4, BEX2, BLZF1, GABPB2, PGRMC2, NOP53, GPM6B, HLA-A, MAP6D1, H4C3, AMY1C, TUBA1C, RPS26, XTBD1, ORC6, HAMP, TMEM267,
TIMP1, TUBB2B, MTCH1, BCL6, MAGT1, CIRBP, CHGB, DNAJC28, GDI2, DAZAP2, AOC4P, HSD17B7, SEMA4D, RPL36AL, RPL10A, LIPA, JUN, SRRM2, RASD1, HLA-DMA, A2M, ATP9A, DYNC1I1, GFAP, MBD4,
GABARAPL2, USP49, NPIPB3, MX1, B2M, ROCK2, PEA15, PCMT1, TUG1, GSTM1, CIB1, AHR, SAT1, TAF15, ANXA5, DCAKD, CH25H, RPSA, MAP4, GSTM3, DDT, ARHGEF6, RPL38, PJA2, GADD45B,
SLC44A2, RPL18A, RPA2, ID2, ATP6V1E1, RACK1, C1orf54, RPS28, LIMCH1, SLC44A4, RPL11, THBS2, SLC1A3, EMP1, PPP1R3C, ACTG1, CEBPD, CSRNP1, SYT4, ANP32B, ATF4, CCL3L3, BEX1, EIF4A1, NSA2,
SPARCL1, RPL9, RPL17, SLC25A23, GSTM2, SARAF, EGR1, EFHD2, PTGES3, HBA2, ALDH2, NLRP8, VPS26A, TFRC, OGA, RNF181, CD81, ZNF486, PRRG1, BHLHE40, LILRB1, PRCP, HLA-B, SCARB2, RPS3,
RPS19, ADM, TMSB4X, FCGBP, DNER, HMGCS1

Down-regulated or lower (294):
ACTR2, ADD1, ADIPOR2, AKR1B1, ALDH1A1, ALDOC, AMER2, ANAPC13, ANKRD46, APOD, ARHGAP44, ARNT2, ATIC, ATP1A1, ATP1B1, ATP2A2, ATP5F1A, ATP5F1B, ATP5MC1, ATP5PO, ATP6V0B, ATP6V0D1, ATP6V1B2, ATP6V1F, ATP6V1G1,
BASP1, BCAS1, BCL2L13, BCL2L2, BEND6, BRSK1, BSCL2, BSG, CA2, CALM2, CALM3, CALY, CAMK2N1, CAP2, CAPN3, CAPNS1, CARNS1, CASTOR3P, CBX6, CCDC136, CCZ1B, CD99L2, CEP19, CERCAM, CHCHD10,
CHURC1, CISD1, CKB, CLIP3, CLPTM1, CNDP2, CNST, COL4A5, COPS5, COPS7A, COX5A, COX5B, COX6C, COX7A2, COX8A, COXFA4, CPLX1, CRYAB, CRYBB2, CST3, CSTB, CYB5R2, CYC1, CYFIP2, DAAM2,
DDA1, DDX1, DENND5A, DUSP1, DYNLL1, ECH1, EDF1, EEF2, EFHD1, EGLN2, EIF4A2, ELOB, ENHO, ENO2, EPDR1, ERAP2, EVL, FAM107A, FAM107B, FAM168A, FAU, FIS1, FSCN1, FTL, GABBR2,
GAPDH, GDI1, GHITM, GJA1, GJB6, GLUD1, GMFB, GNAS, GNG7, GOT2, GPD1L, GPR137, GPR37, GPX4, GRIA2, GSTO1, GSTT1, GUSBP2, H3-3A, HBB, HCFC1R1, HTRA1, IFI27, IFI6, IFT38,
IMP4, INA, INSYN1, ITM2A, JTB, KCNJ6, KIF1A, KIF3C, KIF5C, KLC1, KLF2, LAMP1, LAMP2, LAMTOR1, MAG, MAL, MAOA, MAP1A, MAP1LC3A, MAP1LC3B, MBP, MDH1, MDH2, MGST3, MIF,
MOBP, MOG, MRAP2, MRPL23, MRPL41, MSH3, MT1A, MT1E, MT1G, MT1M, MT1X, MT3, MYG1, MYL6, MYL6B, NAP1L5, NCSTN, NDRG1, NDRG2, NDRG4, NDUFA1, NDUFA11, NDUFA13, NDUFA3, NDUFA8,
NDUFAF3, NDUFB2, NDUFB3, NDUFB7, NDUFB8, NDUFS3, NDUFV1, NDUFV2, NEFH, NEFL, NEFM, NKX6-2, NPTN, NRIP3, NRSN1, NUDC, OAZ1, OLIG1, OMG, OPALIN, PAQR8, PCLAF, PCP4, PDXK, PEG3,
PIN1, PLLP, PMP2, PPA1, PPP1R14A, PPP2R1A, PRNP, PSMB7, PTGDS, PTPN11, PVALB, RAB3C, RAB3GAP1, RAB5B, RAB6B, RAP1GAP, RCAN2, RGCC, RHBDD2, RHOG, RHOQ, RIMS3, RN7SL1, RNASE1, RPL31,
RPL35A, RPL39, RPS23, RPS27A, RRAGA, RTN3, SCG2, SCRN1, SELENOW, SEPTIN4, SH3GL2, SH3GLB2, SLC17A6, SLC1A2, SLC22A17, SLC25A5, SLC2A1, SLC44A1, SLC48A1, SLC6A1, SLC6A3, SLIRP, SNAP25, SNAR-A1, SPARC,
SPCS1, SPOCK2, SPTAN1, STK39, STMN2, STXBP6, SYT11, TACC1, TBCB, TCFL5, TECR, TH, THBS4, THY1, TIMM10, TIMM22, TMA7, TMEM144, TMEM160, TMEM256, TMEM59, TMEM59L, TMEM98, TNPO2, TNS3,
TRIM44, TRIM8, TSC22D4, TUBA1B, TUBB2A, TUBB3, TUBB4A, TUBB4B, UBB, UNC13C, UQCRC1, UQCRFS1, VDAC3, WBP2, XPNPEP3, YWHAH, ZCCHC24, ZMAT3, ZYG11B
